Ligustrazine_NCI-H1792
Homo sapiens, Harmonizome dataset Tahoe Therapeutics Tahoe 100M Perturbation Atlas

Ligustrazine perturbation in NCI-H1792 cell line (Tahoe Therapeutics)

Set type: drug perturbation
Association: gene-drug perturbation associations by differential expression of gene following drug perturbation
Measurement: gene expression by RNA-seq

Increased expression (100):
- FNDC3B (fibronectin type III domain containing 3B)
- SDK1 (sidekick cell adhesion molecule 1)
- NAMPT (nicotinamide phosphoribosyltransferase)
- HIF1A (hypoxia inducible factor 1 subunit alpha)
- CXCL8 (C-X-C motif chemokine ligand 8)
- CD44 (CD44 molecule (IN blood group))
- GPRC5A (G protein-coupled receptor class C group 5 member A)
- ERO1A (endoplasmic reticulum oxidoreductase 1 alpha)
- SOD2 (superoxide dismutase 2)
- ITGA2 (integrin subunit alpha 2)
- RICTOR (RPTOR independent companion of MTOR complex 2)
- ELL2 (elongation factor for RNA polymerase II 2)
- HSPA5 (heat shock protein family A (Hsp70) member 5)
- SMAD3 (SMAD family member 3)
- AKAP12 (A-kinase anchoring protein 12)
- MAP4K4 (mitogen-activated protein kinase kinase kinase kinase 4)
- SERPINE1 (serpin family E member 1)
- KDM3A (lysine demethylase 3A)
- SIK3 (SIK family kinase 3)
- AGAP1 (ArfGAP with GTPase domain, ankyrin repeat and PH domain 1)
- TFPI2 (tissue factor pathway inhibitor 2)
- PARD3 (par-3 family cell polarity regulator)
- ATP13A3 (ATPase 13A3)
- ITGB1 (integrin subunit beta 1)
- WAC (WW domain containing adaptor with coiled-coil)
- FAM13A (family with sequence similarity 13 member A)
- ARHGAP5 (Rho GTPase activating protein 5)
- RAB27B (RAB27B, member RAS oncogene family)
- CDCP1 (CUB domain containing protein 1)
- UBR5 (ubiquitin protein ligase E3 component n-recognin 5)
- SIPA1L1 (signal induced proliferation associated 1 like 1)
- RUNX1 (RUNX family transcription factor 1)
- APBB2 (amyloid beta precursor protein binding family B member 2)
- PPFIBP1 (PPFIB scaffold protein 1)
- EFNA5 (ephrin A5)
- B4GALT5 (beta-1,4-galactosyltransferase 5)
- PTPN12 (protein tyrosine phosphatase non-receptor type 12)
- USP3 (ubiquitin specific peptidase 3)
- HSP90AB1 (heat shock protein 90 alpha family class B member 1)
- PTK2 (protein tyrosine kinase 2)
- PDK3 (pyruvate dehydrogenase kinase 3)
- ENO1 (enolase 1)
- STC1 (stanniocalcin 1)
- SRGAP1 (SLIT-ROBO Rho GTPase activating protein 1)
- ABTB2 (ankyrin repeat and BTB domain containing 2)
- BMAL2 (basic helix-loop-helix ARNT like 2)
- HNRNPU (heterogeneous nuclear ribonucleoprotein U)
- OS9 (OS9 endoplasmic reticulum lectin)
- MARCHF6 (membrane associated ring-CH-type finger 6)
- NRP1 (neuropilin 1)
- OGA (O-GlcNAcase)
- MYO10 (myosin X)
- MYH9 (myosin heavy chain 9)
- ZEB2 (zinc finger E-box binding homeobox 2)
- FMNL2 (formin like 2)
- HELZ (helicase with zinc finger)
- TGM2 (transglutaminase 2)
- PELI1 (pellino E3 ubiquitin protein ligase 1)
- UBE2E2 (ubiquitin conjugating enzyme E2 E2)
- FAM20C (FAM20C golgi associated secretory pathway kinase)
- NFAT5 (nuclear factor of activated T cells 5)
- NRG1 (neuregulin 1)
- PLOD2 (procollagen-lysine,2-oxoglutarate 5-dioxygenase 2)
- FHIP1A (FHF complex subunit HOOK interacting protein 1A)
- TNIP1 (TNFAIP3 interacting protein 1)
- PARP14 (poly(ADP-ribose) polymerase family member 14)
- RAB8B (RAB8B, member RAS oncogene family)
- STAT1 (signal transducer and activator of transcription 1)
- GLCCI1 (glucocorticoid induced 1)
- FLNB (filamin B)
- MTSS1 (MTSS I-BAR domain containing 1)
- AHR (aryl hydrocarbon receptor)
- PJA2 (praja ring finger ubiquitin ligase 2)
- EPS8 (EGFR pathway substrate 8, signaling adaptor)
- CAMK1D (calcium/calmodulin dependent protein kinase ID)
- NAV2 (neuron navigator 2)
- ZFAND3 (zinc finger AN1-type containing 3)
- DCBLD2 (discoidin, CUB and LCCL domain containing 2)
- HSP90B1 (heat shock protein 90 beta family member 1)
- HIVEP2 (HIVEP zinc finger 2)
- ZFAND6 (zinc finger AN1-type containing 6)
- GPAT3 (glycerol-3-phosphate acyltransferase 3)
- MSI2 (musashi RNA binding protein 2)
- MEF2A (myocyte enhancer factor 2A)
- APP (amyloid beta precursor protein)
- UGCG (UDP-glucose ceramide glucosyltransferase)
- KYNU (kynureninase)
- AHNAK (AHNAK nucleoprotein)
- TFPI (tissue factor pathway inhibitor)
- ANKRD11 (ankyrin repeat domain 11)
- RNF145 (ring finger protein 145)
- HNRNPA1 (heterogeneous nuclear ribonucleoprotein A1)
- NR3C1 (nuclear receptor subfamily 3 group C member 1)
- MAPK8 (mitogen-activated protein kinase 8)
- WWTR1 (WW domain containing transcription regulator 1)
- CDC73 (cell division cycle 73)
- UBA6 (ubiquitin like modifier activating enzyme 6)
- PALM2AKAP2 (PALM2 and AKAP2 fusion)
- TOP2B (DNA topoisomerase II beta)
- NEDD4L (NEDD4 like E3 ubiquitin protein ligase)

Decreased expression (100):
TMSB10, VIM, P4HB, ABL2, IGFBP3, EGR1, SYT1, SEC31A, CD55, DPYD, DDIT3, FNIP1, ZCCHC7, FTL, ARF4, BLZF1, AKAP9, MBD5, SOS1, MRPS6, TTC3, CALU, SEC24A, GOLGA4, USP34,
HERC4, HM13, RPS19, C6orf62, IER3, HDAC9, RAB7A, MORF4L2, SRP54, MYADM, GFPT1, BPTF, ZMYND8, PTMA, RPS6, MYO9A, ZFP36L1, EHBP1, EXOC4, MON2, MYC, ARHGAP24, ITPR1, PFN1, FOSB,
KCNQ5, FOS, RPL36, GOLGA3, RAB5A, HDLBP, ASH1L, RPL35A, GPC6, TMEM263, DLG1, RPS29, GOLGB1, GREB1L, SCFD2, TMEM165, RPS3, SCFD1, WASF2, SEPTIN2, ZNF804A, CACNA2D1, RAI14, MARCKS, SERF2,
RPLP2, MT2A, HNRNPC, RPTOR, IARS1, ANKRD28, ATM, CSGALNACT1, LOX, MAML2, CDK13, RASAL2, PAPPA, PPP1R10, KCNMA1, PTPRK, EIF1, RAD51B, TAS2R14, RPL32, SYAP1, TRIP11, GRIK5, EIF4G3, WNK1
